Canagliflozin (hemihydrate)_NCI-H661
Homo sapiens, Harmonizome dataset Tahoe Therapeutics Tahoe 100M Perturbation Atlas

Canagliflozin (hemihydrate) perturbation in NCI-H661 cell line (Tahoe Therapeutics)

Set type: drug perturbation
Association: gene-drug perturbation associations by differential expression of gene following drug perturbation
Measurement: gene expression by RNA-seq

Increased expression (100):
- PEG10 (paternally expressed 10)
- ID2 (inhibitor of DNA binding 2)
- HSP90AA1 (heat shock protein 90 alpha family class A member 1)
- FTL (ferritin light chain)
- KPNB1 (karyopherin subunit beta 1)
- WDR43 (WD repeat domain 43)
- PNISR (PNN interacting serine and arginine rich protein)
- GPBP1 (GC-rich promoter binding protein 1)
- RPLP0 (ribosomal protein lateral stalk subunit P0)
- MTF2 (metal response element binding transcription factor 2)
- RPS12 (ribosomal protein S12)
- RLF (RLF zinc finger)
- RNASEH2A (ribonuclease H2 subunit A)
- TLK1 (tousled like kinase 1)
- FN1 (fibronectin 1)
- PDIA3 (protein disulfide isomerase family A member 3)
- SOX5 (SRY-box transcription factor 5)
- EFNA5 (ephrin A5)
- CITED2 (Cbp/p300 interacting transactivator with ED-rich tail 2)
- DCAF5 (DDB1 and CUL4 associated factor 5)
- NBEAL1 (neurobeachin like 1)
- FBXO11 (F-box protein 11)
- CD55 (CD55 molecule (Cromer blood group))
- XPR1 (xenotropic and polytropic retrovirus receptor 1)
- KLHDC10 (kelch domain containing 10)
- KIF5B (kinesin family member 5B)
- MMAB (metabolism of cobalamin associated B)
- NDRG1 (N-myc downstream regulated 1)
- EIF5B (eukaryotic translation initiation factor 5B)
- ID3 (inhibitor of DNA binding 3)
- PFN1 (profilin 1)
- RPS26 (ribosomal protein S26)
- STC1 (stanniocalcin 1)
- MRPS30 (mitochondrial ribosomal protein S30)
- SMC3 (structural maintenance of chromosomes 3)
- USP3 (ubiquitin specific peptidase 3)
- RPL13A (ribosomal protein L13a)
- TBC1D12 (TBC1 domain family member 12)
- RPS7 (ribosomal protein S7)
- RPL28 (ribosomal protein L28)
- TRA2A (transformer 2 alpha homolog)
- MTMR3 (myotubularin related protein 3)
- ATP2B4 (ATPase plasma membrane Ca2+ transporting 4)
- HMGN1 (high mobility group nucleosome binding domain 1)
- ZC3HAV1 (zinc finger CCCH-type containing, antiviral 1)
- PDE10A (phosphodiesterase 10A)
- MT2A (metallothionein 2A)
- TMED2 (transmembrane p24 trafficking protein 2)
- LUC7L3 (LUC7 like 3 pre-mRNA splicing factor)
- RPS2 (ribosomal protein S2)
- SYNE2 (spectrin repeat containing nuclear envelope protein 2)
- HIF1A (hypoxia inducible factor 1 subunit alpha)
- NOP58 (NOP58 ribonucleoprotein)
- NUCB2 (nucleobindin 2)
- RBM8A (RNA binding motif protein 8A)
- DYNC1I2 (dynein cytoplasmic 1 intermediate chain 2)
- PPP1R21 (protein phosphatase 1 regulatory subunit 21)
- RNF13 (ring finger protein 13)
- TKT (transketolase)
- DSTN (destrin, actin depolymerizing factor)
- MYADM (myeloid associated differentiation marker)
- SRSF11 (serine and arginine rich splicing factor 11)
- MICOS10 (mitochondrial contact site and cristae organizing system subunit 10)
- TERF2IP (TERF2 interacting protein)
- VIRMA (vir like m6A methyltransferase associated)
- DIP2A (DIP2 acetate--CoA ligase A)
- RPS6 (ribosomal protein S6)
- NKD1 (NKD inhibitor of Wnt signaling pathway 1)
- SREK1 (splicing regulatory glutamic acid and lysine rich protein 1)
- ZFP36L1 (ZFP36 like 1 zinc finger CCCH-type)
- PAIP1 (poly(A) binding protein interacting protein 1)
- PRELID3B (PRELI domain containing 3B)
- CIRSR (corepressor of RBPJ and splicing regulator)
- GMPS (guanosine monophosphate synthase)
- PRPF6 (pre-mRNA processing factor 6)
- PNN (pinin, desmosome associated protein)
- PIBF1 (progesterone immunomodulatory binding factor 1)
- ANXA1 (annexin A1)
- TNPO3 (transportin 3)
- HSF2 (heat shock transcription factor 2)
- PSD3 (pleckstrin and Sec7 domain containing 3)
- RPL21 (ribosomal protein L21)
- SMC6 (structural maintenance of chromosomes 6)
- TCEA1 (transcription elongation factor A1)
- OSBPL8 (oxysterol binding protein like 8)
- C1orf52 (chromosome 1 open reading frame 52)
- AAK1 (AP2 associated kinase 1)
- CHMP5 (charged multivesicular body protein 5)
- FAM193A (family with sequence similarity 193 member A)
- GABARAPL2 (GABA type A receptor associated protein like 2)
- MLEC (malectin)
- DHX15 (DEAH-box helicase 15)
- ITGA6 (integrin subunit alpha 6)
- EEA1 (early endosome antigen 1)
- CREB1 (cAMP responsive element binding protein 1)
- IPO11 (importin 11)
- COPS8 (COP9 signalosome subunit 8)
- RNF149 (ring finger protein 149)
- SERPINE2 (serpin family E member 2)
- BCLAF1 (BCL2 associated transcription factor 1)

Decreased expression (100):
IMMP2L, ADGRL2, COL11A1, HSPA5, ERBB4, CADM2, COL5A2, HSP90AB1, TMSB10, AHNAK, UBC, THBS1, RBMS3, CDH10, COL3A1, CTNNA2, ROBO1, PHIP, FNDC3B, ACTG1, EMP1, ITGAV, PARD3B, PCLO, TOP2A,
TENM3, GPC3, ADGRV1, CDH6, NPM1, RERE, RPS27A, CTNNA3, GAPDH, HSP90B1, KDM3A, DST, CSMD3, SAMD4A, PRKDC, NHSL1, DSCAM, HDAC9, ZFAND3, PLPP1, APP, PCDH9, UACA, EEF2, ENO1,
TMSB4X, MYL6, PCDH7, HS3ST5, NEBL, POTEF, HNRNPA2B1, HNRNPA1, PDIA4, ANKRD33B, NIPBL, MDK, STAG2, UTRN, CALU, PGK1, SLIT2, DNAJC5, S100A10, RALGAPA1, XPO1, CCT5, PTGES3, ADGRL3, HNRNPU,
UBR5, IQGAP1, NCOA2, BMPR1A, TSC22D2, VIM, LAMC1, TRIO, SEMA3E, HS6ST2, ANK2, JUN, USP9X, PRKAG2, IGF2BP3, MARCHF6, TFRC, USP53, NPAS3, RASAL2, CKAP5, CDK12, TRPS1, MACF1, LOC112694756
